Set: CPC007 HT29 24H-BRD-K13665914-10.0
Species: Homo sapiens
Database: Enrichr library LINCS L1000 Chem Pert
Set type: genes differentially expressed after treatment with a drug or compound
Resource: https://clue.io/

Up-regulated or higher (52):
ADAM20, ADAM28, ADH5, APOBEC3G, ASRGL1, B9D2, BTF3P11, CALY, CBLB, CCL5, CDC14A, COL4A3, CRYGC, CYTH1, DDX27, DICER1, DKFZP434A062, DTX2, ECPAS, ETHE1, FERMT2, FOXD2, GNA14, GPC1, HES1,
IL16, KAT8, KIAA0319L, KNG1, KRT5, L1CAM, LAMA1, LDB3, MEAK7, NRP1, PPFIBP2, PPIA, PRKAB1, PRKCI, PTMA, RPAP1, SIGLEC8, SNCA, SPICE1, TAF1D, TCF12, TMEM144, TMEM97, USP6NL, WWC2,
YIPF1, ZNF148

Down-regulated or lower (24):
ADGRB1, AGL, APMAP, ARID3B, ATP6V0C, BAHD1, BFSP2, BRD4, CCND3, CDC14B, CINP, CIZ1, CLTA, COMT, CTDSP2, DAG1, EBLN2, ENPP1, EPS15, EPS8L2, GTF2I, SLC35A1, STAT5B, TMEM230
